# CRKL

Organism: Homo sapiens
Source: Enrichr library LINCS L1000 CRISPR KO Consensus Sigs
Set type: genes differentially expressed after knockdown, knockout, mutation or overexpression of the named gene
Resource: https://maayanlab.cloud/sigcom-lincs/#/Download

Up-regulated or higher (246):
OAS1, ATP2C1, CAMK2N1, MTUS1, ZC2HC1A, TUBB2B, DNALI1, SPG11, SPON2, OSBPL8, BTN3A3, SCGB1A1, NPEPPS, STAT6, ITGB2, SLC7A8, KPNB1, LEF1, XPOT, DAPK1, NPAS2, SLC39A8, MUC16, F13A1, EXPH5,
SINHCAF, CYP4B1, RHBDF2, SEMA3A, TIMP3, EMX2, WT1, CHST1, RNASE1, TRIB3, IFI16, SEMA5A, ITPR1, LRRC17, STEAP1, CLEC7A, PLA2G2A, C5AR1, KCNN2, DHX40, KDR, TPPP3, BCHE, ZBBX, PDZD2,
GCHFR, TRAF5, WIF1, RPL39L, CD99, NMI, CNPY2, HEATR1, ANGPT1, TBC1D16, PJA2, ZNF12, LCK, IFT57, EDNRA, ZBTB20, ZNF652, AUTS2, HOXB2, CETN2, HSPH1, CD46, IFITM1, ABLIM1, SPARC,
CLIC5, TBX2, MYH10, CDC25B, ASXL2, DDR2, SPRY1, MEOX1, PLEKHA5, PRKAR1A, PLAT, ARHGDIB, MANSC1, SELENOP, REG3A, ARL6IP5, CKLF, CTBS, OSBPL10, SOD2, GPNMB, TMEM231, UFC1, INTS13, QPRT,
RGL1, NEDD9, CD55, PUDP, EPHB2, WLS, NUP85, COL6A3, ABCG1, SEC14L1, SIDT2, ABHD2, RNF43, TGFBI, SLC35E2B, RUFY2, R3HDM4, EXOC7, WNK1, FABP6, FLT1, SNAP23, FCGR2A, MSLN, RGCC,
SALL2, RPS6KA2, CD93, COL6A1, CAMSAP2, MME, DOCK4, ATXN10, ATP6V0E2, KIF2A, TMEM258, MECOM, CDH6, MFHAS1, SPON1, NCOR2, TMPRSS2, TGM2, ACP5, VPS13C, NEBL, ESYT1, PCOLCE, PIK3CA, BMP4,
PACRG, PAEP, TWIST1, ADGRG2, COL3A1, AKAP11, PNMA8A, MEIS1, ADGRF5, RGS16, PIGP, ZFP36L1, NOTCH3, PRKCA, COLEC12, LAMA4, N4BP2L2, GYG2, PCCA, FAM107A, DOCK9, MMP10, TRIB2, MMD, HSPA8,
MTMR4, ALOX5, FGFR1, EVL, GOLT1B, PSIP1, RHOBTB3, CYBC1, COCH, COXFA4L2, PLPPR4, ENO2, DHRS2, RARRES2, EGFL6, MDK, LPAR6, LPXN, SLC38A1, SMYD3, C1QTNF3, PLA2G4A, DMAC2L, ARMC9, ITPR2,
CD74, SDC2, GPR137B, LYPD1, TMX4, SPRY4, IFT88, CSGALNACT1, WFS1, PRUNE2, MPZL2, COL5A2, TENM3, BHLHE41, SLC27A3, TMC6, SUCO, XPO7, KIFAP3, TRAPPC3, WDR19, SERINC5, A2M, EIF1AX, CFI,
CCL13, RUBCNL, CTSK, ZNF395, ST6GAL1, LRRC23, CEMIP, SPOCK2, AIDA, OAS2, ETV1, ARG2, MMP13, TCIM, SMARCC2, GALNT11, EYA1, RNF144A, DMXL1, MTR, DLC1

Down-regulated or lower (246):
SERPINB1, EPHX1, BUB1, CRK, COQ8A, LMNB2, PPP2CB, CSRP3, CEACAM6, CA2, HMGB2, ELANE, CTSG, NQO1, CLTB, NEK2, RAB5IF, NKX3-1, EREG, TACSTD2, RTL8C, MYOT, KRT5, LDB3, RND3,
CEP55, CYBA, MYH2, STMN2, CPS1, CRCT1, ZFP36L2, STAR, TENT5A, MT1G, IL18, ENG, CCNB1, TM4SF4, ARPC4, BIRC5, MT1E, SNRPB, EIF5A, PTGDS, AZU1, CXCL2, AK4, EEF1A2, ITPRID2,
TM4SF1, PTP4A1, HHEX, RPS17, GADD45G, LIPG, CKM, GAS6, TUBA4A, SMTN, SLN, KRT19, S100P, MT2A, SERPINE2, KIF5C, ENO3, CDCA8, S100A6, GLA, E2F2, RNASE3, SNAP25, BICC1, S100A8,
TFF1, UBE2C, SDC4, TRIP10, ODC1, PSEN1, MYBL1, DLGAP5, UBE2S, BASP1, PFKL, CEBPD, CLU, DEFA4, GABRP, MPO, RBM47, S100A12, KRT7, GADD45B, HSD17B2, SLC26A3, MYBPC1, FST, CCND2,
TRIM16, MAMLD1, TUBB6, PRSS3, VNN1, AXL, TNNT1, AKR1B1, RNASE2, EIF3I, PTTG1, PKP3, BEX1, CXCL12, PDE4DIP, KRT8, EEF1D, GATA6, HJURP, FLNA, AGTR1, KIF20A, TPD52, ID1, SFN,
PADI2, MYL2, F3, TMSB15A, HPRT1, KLF4, SRPX, AKR1B10, SORBS3, TKT, GRN, CEACAM8, SPINK5, CXCL9, CDC20, ALCAM, NR3C1, DEFB1, EPB41L4B, SERPINB2, NTS, ARG1, SOWAHC, GZMK, MYOF,
TKTL1, PLK1, S100A14, ALDH1A3, IER2, MT1H, CXCL13, ADA2, MT1X, ACTC1, CSTA, HSPB7, YKT6, GLTP, MALL, CENPE, CCNA2, DSP, PUF60, POPDC3, LEPR, TUFT1, TPX2, CCL19, EIF2S3,
KRT6B, BIN1, TOP2A, OAT, FOSL1, HNRNPL, PRC1, CLIC3, ANXA2, LTF, CDCA4, KANK1, ATP2A1, PDLIM5, CFD, FHL1, CDA, HMGB3, CALML3, TPM3, CRYAB, AKR7A3, MT1F, TPBG, DKK1,
PI3, SFRP1, IRX5, GSTP1, S100A9, INSR, RASSF1, IGFBP6, DUSP5, DNAJC6, KRT14, TLR4, PRTN3, CST3, KLK13, MS4A3, CTSV, FABP7, CRISP3, TNFAIP2, PTHLH, FLNB, SUPV3L1, LAMP5, AKR1C3,
KLF10, NXN, SLPI, NFIB, CKS2, CHEK2, GAPDH, MYL1, MARCKS, MB, TUBB4B, ADO, NUSAP1, SOX9, JCHAIN, PPIF, CPA4, ACTA1, TSPAN13, MT1HL1, TTN
